Desvenlafaxine
Homo sapiens, Enrichr library Proteomics Drug Atlas 2023

Set type: proteins whose abundance changes after treatment with a compound
Resource: https://www.nature.com/articles/s41587-022-01539-0

Up-regulated or higher (143):
- TGDS (TDP-glucose 4,6-dehydratase)
- WDR20 (WD repeat domain 20)
- ZNF714 (zinc finger protein 714)
- TPM2 (tropomyosin 2)
- ZNF780A (zinc finger protein 780A)
- ZNF77 (zinc finger protein 77)
- DPH6 (diphthamine biosynthesis 6)
- DERPC (DERPC proline and glycine rich nuclear protein)
- ENKD1 (enkurin domain containing 1)
- LRRC28 (leucine rich repeat containing 28)
- TNFAIP1 (TNF alpha induced protein 1)
- BRMS1 (BRMS1 transcriptional repressor and anoikis regulator)
- CDC34 (cell division cycle 34, ubiquitin conjugating enzyme)
- ZBTB4 (zinc finger and BTB domain containing 4)
- TMEM120B (transmembrane protein 120B)
- RUSC2 (RUN and SH3 domain containing 2)
- PGGT1B (protein geranylgeranyltransferase type I subunit beta)
- ZNF460 (zinc finger protein 460)
- TMEM177 (transmembrane protein 177)
- SDHAF4 (succinate dehydrogenase complex assembly factor 4)
- CALCOCO1 (calcium binding and coiled-coil domain 1)
- UNC13A (unc-13 homolog A)
- ZBTB14 (zinc finger and BTB domain containing 14)
- AAMDC (adipogenesis associated Mth938 domain containing)
- GMDS (GDP-mannose 4,6-dehydratase)
- TYW2 (tRNA wybutosine-synthesizing protein 2)
- CPPED1 (calcineurin like phosphoesterase domain containing 1)
- LAMA1 (laminin subunit alpha 1)
- PGRMC1 (progesterone receptor membrane component 1)
- ADCY6 (adenylate cyclase 6)
- THBS2 (thrombospondin 2)
- PRR36 (proline rich 36)
- ATG3 (autophagy related 3)
- ZDHHC23 (zDHHC palmitoyltransferase 23)
- NASP (nuclear autoantigenic sperm protein)
- SP100 (SP100 nuclear body protein)
- PEX5 (peroxisomal biogenesis factor 5)
- NPM3 (nucleophosmin/nucleoplasmin 3)
- FITM2 (fat storage inducing transmembrane protein 2)
- GAS2L3 (growth arrest specific 2 like 3)
- DOHH (deoxyhypusine hydroxylase)
- NECTIN3 (nectin cell adhesion molecule 3)
- ANKS6 (ankyrin repeat and sterile alpha motif domain containing 6)
- KDM5B (lysine demethylase 5B)
- PRKX (protein kinase cAMP-dependent X-linked catalytic subunit)
- PTMA (prothymosin alpha)
- FKRP (fukutin related protein)
- PIGH (phosphatidylinositol glycan anchor biosynthesis class H)
- HRAS (HRas proto-oncogene, GTPase)
- NDFIP2 (Nedd4 family interacting protein 2)
- INO80B (INO80 complex subunit B)
- PSIP1 (PC4 and SRSF1 interacting protein 1)
- CEP95 (centrosomal protein 95)
- NDUFB8 (NADH:ubiquinone oxidoreductase subunit B8)
- USP53 (ubiquitin specific peptidase 53)
- BORA (BORA aurora kinase A activator)
- PPP4R4 (protein phosphatase 4 regulatory subunit 4)
- CEP112 (centrosomal protein 112)
- E2F7 (E2F transcription factor 7)
- KLHL9 (kelch like family member 9)
- F8A1 (coagulation factor VIII associated 1)
- SPTB (spectrin beta, erythrocytic)
- CREG1 (cellular repressor of E1A stimulated genes 1)
- SLC9B2 (solute carrier family 9 member B2)
- GALNT10 (polypeptide N-acetylgalactosaminyltransferase 10)
- RWDD1 (RWD domain containing 1)
- ZNF593 (zinc finger protein 593)
- PIP (prolactin induced protein)
- RPL27 (ribosomal protein L27)
- ALDH3B1 (aldehyde dehydrogenase 3 family member B1)
- SLC35A3 (solute carrier family 35 member A3)
- PIEZO2 (piezo type mechanosensitive ion channel component 2)
- PAIP2 (poly(A) binding protein interacting protein 2)
- TOR3A (torsin family 3 member A)
- ANAPC11 (anaphase promoting complex subunit 11)
- PLCL2 (phospholipase C like 2)
- ZNF76 (zinc finger protein 76)
- SLC16A10 (solute carrier family 16 member 10)
- ZNF397 (zinc finger protein 397)
- FBXO5 (F-box protein 5)
- TNK2 (tyrosine kinase non receptor 2)
- GABARAPL1 (GABA type A receptor associated protein like 1)
- ZDHHC21 (zDHHC palmitoyltransferase 21)
- ZNF394 (zinc finger protein 394)
- FYRD1 (FYRN and FYRC domains INO80 complex interactor 1)
- ZNF771 (zinc finger protein 771)
- LSM11 (LSM11, U7 small nuclear RNA associated)
- TRIML2 (tripartite motif family like 2)
- CCDC15 (coiled-coil domain containing 15)
- CC2D2A (coiled-coil and C2 domain containing 2A)
- SBSN (suprabasin)
- FOXP1 (forkhead box P1)
- MYH13 (myosin heavy chain 13)
- TMEM38B (transmembrane protein 38B)
- TTN (titin)
- RNF138 (ring finger protein 138)
- CTDSPL2 (CTD small phosphatase like 2)
- MGA (MAX dimerization protein MGA)
- LIPT1 (lipoyltransferase 1)
- HNRNPA1 (heterogeneous nuclear ribonucleoprotein A1)
- ARHGAP22 (Rho GTPase activating protein 22)
- KMT2C (lysine methyltransferase 2C)
- RP9 (RP9 pre-mRNA splicing factor)
- PXYLP1 (2-phosphoxylose phosphatase 1)
- IQSEC1 (IQ motif and Sec7 domain ArfGEF 1)
- PDZD11 (PDZ domain containing 11)
- ZNF721 (zinc finger protein 721)
- ANKRD12 (ankyrin repeat domain 12)
- NCOA6 (nuclear receptor coactivator 6)
- ZNF600 (zinc finger protein 600)
- CCDC102A (coiled-coil domain containing 102A)
- CDC25A (cell division cycle 25A)
- RPL26 (ribosomal protein L26)
- GLT8D2 (glycosyltransferase 8 domain containing 2)
- MT1F (metallothionein 1F)
- MSANTD4 (Myb/SANT DNA binding domain containing 4 with coiled-coils)
- PLCD1 (phospholipase C delta 1)
- ZNF552 (zinc finger protein 552)
- NAGS (N-acetylglutamate synthase)
- MRPS18C (mitochondrial ribosomal protein S18C)
- LUC7L2 (LUC7 like 2, pre-mRNA splicing factor)
- MSANTD3 (Myb/SANT DNA binding domain containing 3)
- FBXO45 (F-box protein 45)
- BLZF1 (basic leucine zipper nuclear factor 1)
- DCAF4 (DDB1 and CUL4 associated factor 4)
- KCTD6 (potassium channel tetramerization domain containing 6)
- HNRNPK (heterogeneous nuclear ribonucleoprotein K)
- TANK (TRAF family member associated NFKB activator)
- CENPP (centromere protein P)
- EPB41L5 (erythrocyte membrane protein band 4.1 like 5)
- PMF1 (polyamine modulated factor 1)
- EREG (epiregulin)
- OTC (ornithine transcarbamylase)
- PDE7A (phosphodiesterase 7A)
- SLC38A12 (solute carrier family 38 member 12)
- CHAC1 (ChaC glutathione specific gamma-glutamylcyclotransferase 1)
- RPL30 (ribosomal protein L30)
- SIVA1 (SIVA1 apoptosis inducing factor)
- MED29 (mediator complex subunit 29)
- MAP2K5 (mitogen-activated protein kinase kinase 5)
- HYLS1 (HYLS1 centriolar and ciliogenesis associated)
- SLC16A7 (solute carrier family 16 member 7)
- HSDL1 (hydroxysteroid dehydrogenase like 1)

Down-regulated or lower (142):
- ADCY10 (adenylate cyclase 10)
- AFG1L (AFG1 like ATPase)
- AGPAT4 (1-acylglycerol-3-phosphate O-acyltransferase 4)
- ALPK3 (alpha kinase 3)
- AMFR (autocrine motility factor receptor)
- ANKRD13C (ankyrin repeat domain 13C)
- AOC1 (amine oxidase copper containing 1)
- APLF (aprataxin and PNKP like factor)
- ARHGAP44 (Rho GTPase activating protein 44)
- ARHGEF10L (Rho guanine nucleotide exchange factor 10 like)
- ARHGEF4 (Rho guanine nucleotide exchange factor 4)
- ASB7 (ankyrin repeat and SOCS box containing 7)
- ATP9B (ATPase phospholipid transporting 9B)
- BDP1 (BDP1 general transcription factor IIIB subunit)
- BRWD3 (bromodomain and WD repeat domain containing 3)
- CBR1 (carbonyl reductase 1)
- CCND3 (cyclin D3)
- CD58 (CD58 molecule)
- CENPH (centromere protein H)
- CEP104 (centrosomal protein 104)
- CHST3 (carbohydrate sulfotransferase 3)
- CLIC3 (CLIC family member 3)
- CMTM4 (CKLF like MARVEL transmembrane domain containing 4)
- COA6 (cytochrome c oxidase assembly factor 6)
- COL1A1 (collagen type I alpha 1 chain)
- COX19 (cytochrome c oxidase assembly factor COX19)
- CPE (carboxypeptidase E)
- CPN1 (carboxypeptidase N subunit 1)
- CTHRC1 (collagen triple helix repeat containing 1)
- CYBA (cytochrome b-245 alpha chain)
- CYBRD1 (cytochrome b reductase 1)
- CYP4F22 (cytochrome P450 family 4 subfamily F member 22)
- DAAM1 (dishevelled associated activator of morphogenesis 1)
- DCHS2 (dachsous cadherin-related 2)
- DCLRE1A (DNA cross-link repair 1A)
- DENND3 (DENN domain containing 3)
- DGCR2 (DiGeorge syndrome critical region gene 2)
- DNAH6 (dynein axonemal heavy chain 6)
- DNAJB9 (DnaJ heat shock protein family (Hsp40) member B9)
- DOLK (dolichol kinase)
- DOP1A (DOP1 leucine zipper like protein A)
- DRC4 (dynein regulatory complex subunit 4)
- DST (dystonin)
- DUSP4 (dual specificity phosphatase 4)
- ENTR1 (endosome associated trafficking regulator 1)
- ETNK2 (ethanolamine kinase 2)
- FAM120C (family with sequence similarity 120 member C)
- FAM171A2 (family with sequence similarity 171 member A2)
- FAM241B (family with sequence similarity 241 member B)
- FBXO31 (F-box protein 31)
- FBXO7 (F-box protein 7)
- FJX1 (four-jointed box kinase 1)
- FOXO1 (forkhead box O1)
- GAB1 (GRB2 associated binding protein 1)
- GAS2L1 (growth arrest specific 2 like 1)
- GON7 (GON7 subunit of KEOPS complex)
- GRHL1 (grainyhead like transcription factor 1)
- HAL (histidine ammonia-lyase)
- HSCB (HscB mitochondrial iron-sulfur cluster cochaperone)
- IFIT3 (interferon induced protein with tetratricopeptide repeats 3)
- IRF2 (interferon regulatory factor 2)
- IRF9 (interferon regulatory factor 9)
- JUN (Jun proto-oncogene, AP-1 transcription factor subunit)
- KDELR3 (KDEL endoplasmic reticulum protein retention receptor 3)
- KIAA0513 (KIAA0513)
- KIAA0753 (KIAA0753)
- KMT2B (lysine methyltransferase 2B)
- KPNA5 (karyopherin subunit alpha 5)
- LAMA3 (laminin subunit alpha 3)
- LAMC2 (laminin subunit gamma 2)
- MAGEA2 (MAGE family member A2)
- MCOLN2 (mucolipin TRP cation channel 2)
- MCPH1 (microcephalin 1)
- MKNK2 (MAPK interacting serine/threonine kinase 2)
- MREG (melanoregulin)
- MRPL52 (mitochondrial ribosomal protein L52)
- MRPS18A (mitochondrial ribosomal protein S18A)
- MYH7B (myosin heavy chain 7B)
- NCOR1 (nuclear receptor corepressor 1)
- NDRG1 (N-myc downstream regulated 1)
- NF1 (neurofibromin 1)
- NOTCH3 (notch receptor 3)
- NPHP3 (nephrocystin 3)
- NR4A1 (nuclear receptor subfamily 4 group A member 1)
- OBSL1 (obscurin like cytoskeletal adaptor 1)
- OGFRL1 (opioid growth factor receptor like 1)
- OPA3 (outer mitochondrial membrane lipid metabolism regulator OPA3)
- PARP8 (poly(ADP-ribose) polymerase family member 8)
- PCMTD1 (protein-L-isoaspartate (D-aspartate) O-methyltransferase domain containing 1)
- PDE2A (phosphodiesterase 2A)
- PDIA4 (protein disulfide isomerase family A member 4)
- PEMT (phosphatidylethanolamine N-methyltransferase)
- PEX2 (peroxisomal biogenesis factor 2)
- PIM1 (Pim-1 proto-oncogene, serine/threonine kinase)
- PLAUR (plasminogen activator, urokinase receptor)
- PLD3 (phospholipase D family member 3)
- PLEKHA6 (pleckstrin homology domain containing A6)
- PTP4A1 (protein tyrosine phosphatase 4A1)
- RAP1B (RAP1B, member of RAS oncogene family)
- RARG (retinoic acid receptor gamma)
- RASSF7 (Ras association domain family member 7)
- RBMS1 (RNA binding motif single stranded interacting protein 1)
- RITA1 (RBPJ interacting and tubulin associated 1)
- RNF170 (ring finger protein 170)
- S100A14 (S100 calcium binding protein A14)
- SASH1 (SAM and SH3 domain containing 1)
- SDCCAG8 (SHH signaling and ciliogenesis regulator SDCCAG8)
- SGCE (sarcoglycan epsilon)
- SHFL (shiftless antiviral inhibitor of ribosomal frameshifting)
- SLC39A7 (solute carrier family 39 member 7)
- SLC67A1 (solute carrier family 67 member 1)
- SORBS1 (sorbin and SH3 domain containing 1)
- SPATA13 (spermatogenesis associated 13)
- SPRED2 (sprouty related EVH1 domain containing 2)
- STRADA (STE20 related adaptor alpha)
- STXBP6 (syntaxin binding protein 6)
- TBC1D13 (TBC1 domain family member 13)
- TBC1D14 (TBC1 domain family member 14)
- TEN1 (TEN1 subunit of CST complex)
- TFCP2L1 (transcription factor CP2 like 1)
- TGFBR3 (transforming growth factor beta receptor 3)
- TIPIN (TIMELESS interacting protein)
- TMEM63A (transmembrane protein 63A)
- TMEM64 (transmembrane protein 64)
- TMSB10 (thymosin beta 10)
- TNFRSF12A (TNF receptor superfamily member 12A)
- TNS2 (tensin 2)
- TSTD1 (thiosulfate sulfurtransferase like domain containing 1)
- TTC14 (tetratricopeptide repeat domain 14)
- TTC8 (tetratricopeptide repeat domain 8)
- TTLL4 (tubulin tyrosine ligase like 4)
- TUBAL3 (tubulin alpha like 3)
- VAV1 (vav guanine nucleotide exchange factor 1)
- WASF3 (WASP family member 3)
- WIPI1 (WD repeat domain, phosphoinositide interacting 1)
- WWOX (WW domain containing oxidoreductase)
- XRCC5 (X-ray repair cross complementing 5)
- ZNF16 (zinc finger protein 16)
- ZNF451 (zinc finger protein 451)
- ZNF525 (zinc finger protein 525)
- ZNF587B (zinc finger protein 587B)
- ZNF749 (zinc finger protein 749)
